CPC019 VCAP 6H-BRD-K70748405-10.0
Homo sapiens, Enrichr library LINCS L1000 Chem Pert

Set type: genes differentially expressed after treatment with a drug or compound
Resource: https://clue.io/

Up-regulated or higher (18):
- AHNAK (AHNAK nucleoprotein)
- ALDH6A1 (aldehyde dehydrogenase 6 family member A1)
- ALDOA (aldolase, fructose-bisphosphate A)
- AMZ2 (archaelysin family metallopeptidase 2)
- ARHGAP35 (Rho GTPase activating protein 35)
- BBX (BBX high mobility group box domain containing)
- C14orf93 (chromosome 14 open reading frame 93)
- CASP10 (caspase 10)
- CCL18 (C-C motif chemokine ligand 18)
- CHD3 (chromodomain helicase DNA binding protein 3)
- CLEC1B (C-type lectin domain family 1 member B)
- DSP (desmoplakin)
- ELK4 (ETS transcription factor ELK4)
- GAPDH (glyceraldehyde-3-phosphate dehydrogenase)
- GRID2 (glutamate ionotropic receptor delta type subunit 2)
- GTF2E2 (general transcription factor IIE subunit 2)
- MKNK1 (MAPK interacting serine/threonine kinase 1)
- REX1BD (required for excision 1-B domain containing)

Down-regulated or lower (36):
- TBC1D1 (TBC1 domain family member 1)
- BSPRY (B-box and SPRY domain containing)
- CLCNKB (chloride voltage-gated channel Kb)
- CAPN9 (calpain 9)
- ZSCAN12 (zinc finger and SCAN domain containing 12)
- PCLAF (PCNA clamp associated factor)
- ZNF148 (zinc finger protein 148)
- CRNKL1 (crooked neck pre-mRNA splicing factor 1)
- OR10J1 (olfactory receptor family 10 subfamily J member 1)
- PSG3 (pregnancy specific beta-1-glycoprotein 3)
- RADX (RPA1 related single stranded DNA binding protein, X-linked)
- MOCS2 (molybdenum cofactor synthesis 2)
- ZNHIT2 (zinc finger HIT-type containing 2)
- ZSCAN16 (zinc finger and SCAN domain containing 16)
- GABRA6 (gamma-aminobutyric acid type A receptor subunit alpha6)
- ZNF787 (zinc finger protein 787)
- NPAS2 (neuronal PAS domain protein 2)
- ZRSR2 (zinc finger CCCH-type, RNA binding motif and serine/arginine rich 2)
- ITGB1BP1 (integrin subunit beta 1 binding protein 1)
- ABCC5 (ATP binding cassette subfamily C member 5)
- IFT74 (intraflagellar transport 74)
- COMMD8 (COMM domain containing 8)
- LGI1 (leucine rich glioma inactivated 1)
- MOG (myelin oligodendrocyte glycoprotein)
- ZNHIT3 (zinc finger HIT-type containing 3)
- ZNF783 (zinc finger protein 783)
- APOA1 (apolipoprotein A1)
- ZNF79 (zinc finger protein 79)
- KIAA0509
- ITPR1 (inositol 1,4,5-trisphosphate receptor type 1)
- ATP2B1 (ATPase plasma membrane Ca2+ transporting 1)
- TAF6 (TATA-box binding protein associated factor 6)
- ZNHIT6 (zinc finger HIT-type containing 6)
- TOX4 (TOX high mobility group box family member 4)
- ATN1 (atrophin 1)
- ZYX (zyxin)
